Organism: Homo sapiens
Source: Harmonizome dataset NIBR DRUG-seq U2OS MoA Box Gene Expression Profiles
Set type: drug perturbation
Association: gene-drug perturbation associations by differential expression of gene following drug perturbation
Measurement: gene expression by RNA-seq

Increased expression (13):
- RPL28 (ribosomal protein L28)
- MYL2 (myosin light chain 2)
- GUK1 (guanylate kinase 1)
- C19orf33 (chromosome 19 open reading frame 33)
- CRYAB (crystallin alpha B)
- ATP6V0B (ATPase H+ transporting V0 subunit b)
- TNNI3 (troponin I3, cardiac type)
- SPCS1 (signal peptidase complex subunit 1)
- MYL6 (myosin light chain 6)
- LACC1 (laccase domain multifunctional purine nucleosidase 1)
- IGFBP1 (insulin like growth factor binding protein 1)
- ITGB5 (integrin subunit beta 5)
- CALR (calreticulin)

Decreased expression (3):
CEBPB, ZNF766, TNS1

Gene list: AC-00-KV26_10uM
Dose=10uM, N,N,N-trimethylglycinium (Novartis, 248)
Link: https://pubchem.ncbi.nlm.nih.gov/compound/248
